Set: GSE134029 3 V 4 CISPLATIN HUMAN
Species: Homo sapiens
Database: Enrichr library RummaGEO DrugPerturbations 2025
Study: GSE134029
Set type: genes differentially expressed after treatment with a drug or compound
Resource: https://rummageo.com/

Up-regulated or higher (67):
ABHD17A, ALKBH2, ASB16, ATAT1, ATP6V1F, B3GNT5, C2orf42, CACYBP, CALM1, CARHSP1, DHDH, DHFR, DNAJA1, EFHD2, EHD2, EIF4E2, FABP5, FGF22, FGFR3, FOSB, FTL, GPBAR1, GPR3, GRPEL1, HES6,
HEXIM1, HLA-DRB3, HMGB1, HMGB3, IER5, JUN, MIA, MLLT11, MRNIP, MRPL44, NANOS1, NOAZFP, NRSN1, PCLAF, PET117, PIGL, PLEKHJ1, POLE3, PPY, PRICKLE1, PTMA, RAD51C, RANBP1, RFLNB, RGS16,
RPUSD3, SCUBE3, SEC14L5, SGPP2, SLC7A7, SPPL2A, STMN1, SYT10, TAF13, TAF7, TFAM, TIMM17A, TOMM5, TSPYL4, UBL7, UNC93B1, ZNF443

Down-regulated or lower (332):
AAK1, AARD, ABCB1, ABCD2, ABHD2, ABI2, ACSL3, ACTR3, ADGRL1, AFDN, AKAP13, ALKBH8, AMIGO2, ANKHD1, ANKRD31, AP2A2, AP2B1, ARFGEF1, ARHGAP42, ARL15, ASCC3, ASPH, ASPM, ATF6, ATF7IP,
ATP11B, ATP1B1, ATP2A2, ATP2B1, ATP6V1C2, BMPR2, BPTF, BTRC, BUB1, C11orf65, C2orf15, CALR, CALU, CANX, CBFA2T3, CCDC110, CCDC47, CCDC90B, CD209, CDC14A, CDC42BPB, CDC73, CDK19, CEP112, CEP83,
CHIC1, CHURC1, CIMIP6, CKAP5, CLASP1, CLASP2, CLDN16, CLSTN1, CLTC, CNTLN, CNTNAP3B, COPB2, CORO1C, CPE, CPEB3, CRISPLD1, CTSA, CWC27, CYS1, DCAF6, DDX60, DHTKD1, DHX36, DNAJC13, DNAJC3,
DOCK9, DSE, DSG2, DYNC1I2, DYRK1A, ECE1, EFNB2, EPB41, EPCAM, ESYT2, ETFRF1, ETV1, EXOC7, FAM120A, FAM171B, FGD6, FGFR1, FILIP1, FLRT3, FNBP1, FOXN3, FSIP1, FUBP1, G2E3, GALM,
GALNT1, GANAB, GFM1, GFPT1, GLB1L, GLG1, GOLGA4, GOLGA6L10, GOLGB1, GOLM2, GPR107, GRB10, GTF3C3, GUF1, GXYLT1, H2AC4, HEATR5B, HELZ, HHAT, HNRNPDL, HNRNPK, HNRNPU, HOMER2, HOXB8, HS6ST2,
HSD17B4, HSPA5, HSPA9, IDE, IFITM10, IFT56, IGF2BP2, IL13RA1, IL27RA, ILF3, IMMT, IQCB1, ISL1, ITGA6, ITGA7, ITPR2, ITSN1, JARID2, KIF16B, KLC1, KPNB1, LAD1, LAMC1, LAMP1, LARS1,
LCORL, LGR6, LMAN1, LNPEP, LRIG2, LRP6, LRPAP1, LRPPRC, LRRC46, LRRTM4, MAGT1, MAP1B, MARCHF6, MAVS, MBOAT2, MCTP1, MDM4, MED12, MED13L, METTL15, MIA3, MKLN1, MMP1, MPG, MTREX,
MYRIP, N4BP2, NAA35, NAP1L3, NCAPD2, NCKAP1, NCOA1, NCOA3, NCOR1, NEK1, NEK9, NEMF, NFE2L1, NFIB, NNT, NR2F1, NREP, NTPCR, ONECUT2, P4HA1, PACC1, PARN, PCDH1, PCM1, PDCD11,
PDGFRL, PDIA4, PEF1, PHF20, PHF20L1, PICALM, PIGBOS1, PIK3CA, PIP5K1C, PLOD1, POFUT1, PPHLN1, PPP2R5E, PPP3CC, PRCP, PREPL, PRR11, PRRC2C, PRSS16, PSME4, PTPN2, R3HDM2, RAB3GAP2, RAD50, RALGPS1,
RANBP2, RAP1GDS1, RIMS3, RMDN2, RNF115, RNF170, RPS6KA3, RPS6KC1, RRP15, SCD, SCYL2, SDCCAG8, SEC31A, SEC63, SEL1L, SEMA3A, SEMA3D, SEMA3E, SEMA6D, SENP6, SERPINE1, SFTPA2, SFTPD, SGO2, SHF,
SIM1, SIRT5, SLC12A2, SLC24A1, SLC2A1, SLC38A2, SLC49A3, SLC4A7, SLC7A11, SLF1, SMAP1, SMCHD1, SMIM14, SP140, SPATS2, SPNS1, SPPL2A, SRGAP2B, SRGAP2C, SRP54, SRSF12, SRSF3, SSX2IP, STAM2, STRBP,
STT3A, SYCE1, SYNCRIP, SYNPO2, SYTL2, TAF15, TAOK3, TASOR, TAX1BP1, TBC1D12, TBL1XR1, TCF7L2, TEX22, THOC2, TJP1, TM9SF2, TMCO4, TMEM135, TMEM8B, TMX3, TNFRSF19, TNKS, TOP2B, TPR, TRA2B,
TRAK1, TRIP12, TRPS1, TTC17, TTC3, TUT4, TXNIP, UACA, UBR2, UGGT1, USP21, USP48, USP53, USP9X, VPS26B, VPS8, WNK1, WWTR1, YAF2, YME1L1, YTHDC2, YWHAB, ZFAND3, ZFPM1, ZMAT1,
ZMYM2, ZNF185, ZNF280C, ZNF605, ZNF638, ZNF770, ZNRF1
